rara 21299862 mcf7 lof human  gds4065
Homo sapiens, Enrichr library TF-LOF Expression from GEO

Study: GDS4065
Set type: genes differentially expressed after knockdown, knockout, mutation or overexpression of the named gene
Resource: http://www.ncbi.nlm.nih.gov/geo/

Up-regulated or higher (692):
BC035155, NFX1, SH3RF1, OASL, AA759221, HOXA2, AA776739, C3P1, CDK5R2, BE858697, OR2W1, DMAC2L, DHRS3, HSD17B14, PDE1C, BC034806, ZNF675, NCSTN, STAT1, IGKV3-20, SNX22, DCAF5, BCL2L14, TSR3, LINC00683,
KCNJ1, SFSWAP, T79639, ZNF713, COXFA4L3, AL833138, SP110, LONRF3, RXRA, EML2, MYADM, LOC100129309, LOC100507165, GALNTL6, CARD8-AS1, WIPI2, HLA-A, HMGA2, L3MBTL1, BC037822, AK024582, PPM1K, DEFB4A, LOC100506122, ZKSCAN5,
CSHL1, CHMP2B, AF147397, DKFZP566F0947, CMPK2, RIN3, N46349, LOC400622, OAS3, TRIM22, 244850_AT, AI205683, ROBO2, 217619_X_AT, DNAJB12, CD44, AI346031, BACE1, ST6GAL1, AL137307, GIMAP5, LILRB2, IFI6, IRF2BPL, TMC5,
CTSS, MYH14, ACTN1, ALPK2, TP53INP2, KIF5A, ME2, PHKA2, MBD2, CA430403, AF130075, RFC1, KRTAP1-3, ZXDC, MUCL3, ARHGAP22-IT1, CYLC1, LOC285857, STK24, NAXD, AI869532, LFNG, ERO1A, MIR22HG, AL832802,
LYN, PRKAG2, AL080086, LOC100506318, LSM14B, CSMD1, LOC100126784, AI674039, H2BC4, AW086074, WDR27, LOC100507423, MAG, BMP6, HCP5, SCGB1D2, AL832818, SAMD9, IFIT2, FLT1, MYEOV, ABCC10, PAIP2, GVINP1, ZFR2,
GPR85, SAMHD1, PLEKHA4, TBCD, KPNB1, BC038210, IL6ST, UBE2J1, JPH1, RDH10, AKAP12, OR1Q1, CLCN4, PIK3R1, LOC100996342, BCAP29, H2BC6, CD300LG, AI476542, KDM8, PDCD4, PAM, RTP1, ZFP28, RALGPS1,
BC033544, BUB1, PMP22, VEZF1, IFI44, PVR, SNTB2, ZNF33B, LDLR, FUT2, BQ710330, 234518_AT, OR2L2, SDHAF2, ACAP3, 242452_AT, H4C5, ABCC12, SEPTIN6, ITGA9, ANKUB1, AI911957, ABLIM1, LINC00485, INPP5K,
DLG2, MYO1G, KCNJ10, CCL5, DELE1, FRMD3, TRIM5, BC039367, MDK, GNG11, LOC400958, AI694242, PKIB, AK093610, PCDHB17P, CPLX2, MYCN, SPIRE1, ZNF24, CATSPER1, ZCCHC10, C9orf152, SULF1, 236921_AT, PIAS3,
INTS4, LINC00895, IFIT3, TUB, RAPGEF3, NAV3, SLC39A12, RCOR2, PANX2, NCOA1, GAFA3, IL4R, ALX3, IL7R, RAB27A, TPK1, PTPN4, AF085916, BF510198, BCRP3, TLR10, CCDC144CP, IDUA, CMTM3, AA969163,
UBE2L6, 242182_X_AT, DCTN2, MYH11, OR10D1P, BC042562, EML3, AI810266, OR51M1, COL12A1, CFL2, COL11A1, AL832220, AW205775, CATSPERG, SLC12A2, DIRAS3, AA004487, BC039544, SERPINB10, AJ251844, AI571719, GOLGA2P3Y, SYTL4, T65315,
CA448125, MAT2B, SELENOP, TMEM40, ABCA4, STK32A, CYP1B1, IFI44L, 208043_AT, FLNA, NME8, DOHH, AI367357, TBC1D10C, BC036630, AY034469, ELF4, TMEM9B, TRIM50, AU147538, AK027174, CERS4, PAK1, HLA-C, IFI30,
AK001225, SCN2B, ATXN1, 240103_AT, AA703310, TAS2R8, TGM4, BC032036, HSPB8, TMEM135, BTBD9, RGS20, WIPI1, AA837131, LOC100506348, U00944, AI588966, CCDC117, IRF4, PLAC4, PARP12, CTBP1, DENND3, IFI35, TOR4A,
POU2F3, TBX3, BAZ2A, IFI27, LOC100506675, LOC284661, TBC1D1, MED28, 239649_AT, SNCAIP, BPIFB4, TMCC1, BC020302, AK026238, ZMAT3, LINC00475, CYBRD1, PDXDC1, RASGRP3, LIPG, SERPINA3, BST2, HBD, MAP3K5, FLJ23519,
WNT1, HIPK2, 216426_AT, KNL1, SYNPO2, TANC2, PDCD6IP, AL137318, FAM186A, HSPC081, ZNF80, PLXNC1, TRIM16L, AF147403, CDKN1A, TIGD4, PSMB8, FZD5, LPAR5, CHRM3, CNPY3, MIR137HG, AK024898, CLCN5, FA2H,
ADAM5, HLA-B, AA758547, 207750_AT, BC035864, 207882_AT, U14383, DPP4, NRP2, GBP3, REEP5, DPYD, ADAT3, CCPG1, MIR4500HG, BM680082, SOS2, OSTCP1, CYAT1, MYBPH, BC041915, LIN7A, TLCD3B, CHIC1, PDILT,
244003_AT, TRAK1, VAV1, SERPINA12, TRAFD1, AF131798, TNXB, NCR2, NFAM1, ERVH-6, ELN, GALNT15, FKBP3, LOC286161, RPH3AL, AI017540, LOC653602, GHRHR, LARGE-AS1, AI963979, MUC20, AI383439, CEACAM6, IFT140, SLC17A6,
FLJ36116, IFITM3, MYT1L, DAAM1, CYB5R1, TNK1, PNKD, RGL2, HLA-J, SHFL, ZZEF1, HLA-DPA1, UBE2D2, BC035418, KCNQ5, SUSD4, ECHDC2, IGF2BP3, DAGLB, CA4, DCDC2, KCNIP1, AI342668, MAFB, SIRPA,
215337_AT, THBD, FBXO36, LOC100288985, RNF170, APOL6, AK093193, BC040412, IFIT5, PIM1, LOC100134040, ESR2, LOC729970, ARHGDIA, CCL22, AF070538, 234797_AT, F10112, LASP1, PDCD7, 241591_AT, 230410_AT, PTPN12, TASP1, CASC15,
C4orf17, WDFY3, RERG, AK000030, CCDC181, BACH2, PTGES, BU176936, ANXA2, LOC100506979, RFX3, AL049280, PTGER3, MAN1A1, SAT1, LYPD8, IFIT1, DUOX2, AF143878, ESYT3, HIP1R, DHCR24, SELE, GK3, JDP2,
215996_AT, UGT2B4, LOC100132249, AW301504, RASGRF1, MIDN, RPS12, H3C4, PPP1R21, GPR50, TUBA4B, R20647, KCTD2, SERPINA5, CEACAM5, CSH2, TMEM213, TES, BE550042, B2M, HLA-E, BTLA, L3MBTL4, CCDC85A, SASH1,
BBLN, IFITM1, NF2, CD59, SMIM43, 243944_AT, VENTX, TTLL9, AF088045, PDE5A, ADGRE1, BC017752, PSAP, ADAM17, SGIP1, SPTBN1, CTSV, AJ251708, INPP4B, POU4F2, BC024025, GPR132, INSL3, AW290922, EPHA4,
FCAR, AU146963, AL049333, PLSCR1, TAPT1, TRAM1, SECISBP2, BC039108, CALD1, RGS8, AA854756, BU679314, ROPN1, BC031872, ESPNL, AK024517, TSPAN3, LPP, ACTR1A, FRMD8, SLC35F6, RUNX2, SLC52A3, RBPMS, HLA-F,
RTP4, SLC2A5, CAMTA1, XAF1, HLA-G, SGK3, MITF, RAB4B, AL117529, AB064668, RDX, LIPJ, LOC100505624, ZNF827, BC043586, LPAR1, RSAD2, PGAP6, R37691, CLDN6, GALNT14, HNMT, CASR, TENM2, PCDHGC5,
T68304, AI393041, MX1, SMARCA4, LCK, N27112, KCNIP3, AI884677, TCP11, ARID1B, PTPRA, GALC, CD34, CCNT2, AW971238, CNOT8, CTBP2, RNF38, MYOF, X69637, BTN3A3, PRRG4, SKAP2, LOC100506843, AI733281,
BC043223, MMP25, PCDHGA11, GPRC5B, UBA6, BC042078, ZC3H12B, ZIC1, NMI, AL353942, SLC18B1, KLHDC7B, AIF1L, DAPP1, MALL, ERVW-1, LRATD1, PRG4, LILRA2, AK024135, MDM4, BE622247, POM121, 241632_X_AT, ADCY1,
GUCY1B1, BC041352, BC032911, TLE3, LY6G6E, RBMS2, BTN3A2, MISFA, TFE3, CLVS1, MED16, LOC100506089, BI549704, 244140_AT, HERC6, GSN, KCNJ15, NMB, ADAMTS17, MAPK15, FGF14, GBP2, TNNT2, CSF1R, TMEM140,
RIGI, SV2B, DNAJC4, COL25A1, WSB1, KCNH3, RUBCNL, FNDC3B, IRF1, AL079309, AV694854, RCAN1, ZNFX1, DGCR5, GRIA2, SPATA31D1, BC013633, L25664, GPRC5A, LINC01618, OSR1, PRR5, C3, AF233648, H4C8,
TWF1, T89089, POLDIP3, CLNS1A, TMED9, SLC5A7, DNHD1, MEF2A, CADM1, CBLB, 1555205_AT, UPF1, NAT8, RTKN2, AK096231, 244827_AT, USP18

Down-regulated or lower (359):
241656_AT, RAD51C, TMEM106C, CENPH, BUB3, LOC100506365, DTYMK, ITGAE, C14ORF181, WNT16, LOC100506130, MRPL36, KRABD4, PPP4R3B, FEM1B, NAA38, F11R, PHB2, RP9P, CCDC167, SAC3D1, BC004890, LOC100507773, MPHOSPH9, ZNF263,
SLC19A1, GSTO1, USP7, BRD8, GDI2, PPP1R3B, PTPN1, MNX1-AS1, CXCR4, SPTSSA, IMPDH2, RMI1, HSF2BP, NCAPG2, LOC339298, PRDX6, ELP6, N64762, DESI2, TAF9, TUFM, TIPIN, SLC25A19, MIF4GD, SFXN1,
INMT, RFC3, BARD1, CZIB, KIF23, H2BC15, HERC4, OLFM3, PARL, G2E3, ZWINT, WDHD1, C12orf43, SPATS2, IMMP1L, RPL7L1, IL11, OGDHL, LTBP3, FAM217B, SEL1L, HSPA14, FMC1, FAN1, AW272333,
222275_AT, CADPS, ZZZ3, DPAGT1, USP28, RUMY1, BC040700, MMP16, TUBA1B, ZNF620, AW665177, SRPRB, PBK, FIGNL1, NADK2, BQ880639, PPP1CC, ZNF75A, SSB, YME1L1, LOC100507670, LILRA6, AL110237, AA731746, WDR54,
GPSM2, F2, ZNF250, WASHC3, IER3, TOM1L1, NDUFAF4, FKTN, AI991943, PDK3, 1568655_A_AT, SUPT4H1, LIG1, CKLF, CYCS, TFDP2, EMC8, HTRA2, LOC100507303, SLU7, QSOX2, ENAM, BF115793, AI220427, ERC2,
BC028044, TMEM165, DNAJC15, ZNF830, SYCE1, MRPS25, ZNF436, 242449_AT, PRR11, RRM2, GMFB, DLEU2, BEND5, PIP4K2A, NUDCD2, 215109_AT, HADH, ADAMTS12, STARD3NL, JADE1, ATP5MJ, KIF2C, ZC3H15, RNASEH2A, AFG2B,
OGFOD1, FCGR2B, SHISA3, LBR, BRIP1, CCP110, AGBL5, TRMT10C, GHRLOS, AI024432, TYR, BU561086, MTIF3, MED18, CDADC1, TMPO, HMGB3, GMPS, ABCG2, ISCA1, GAS2L1, TEX15, C21orf58, EFNA5, AI253196,
USP1, PLRG1, GXYLT1, ATP23, ACO1, HNRNPH3, TMEM156, CMC2, LGALS1, AF258593, FANCG, MMP12, RPRD1A, MLF1, PAFAH1B1, ARMC8, PRDM4, LOC728392, AL050129, TAF4B, LOC100288911, SACK1D, CACYBP, VSTM4, KIF20A,
LOC100507239, BMAL2, SEC62, AK023757, GINS2, RACK1, AW271788, ARFGEF3, AF113683, FUT6, AAGAB, REXO2, 244160_AT, AI939635, CKMT1A, LINC00427, MAP3K20, WDR20, TRMU, 221038_AT, HSPD1, NMU, TTC33, RPL37, AF086554,
UGT1A1, CFAP57, BF512871, CENPM, AARS2, LOC286052, RALA, TBC1D31, CTPS1, BC036442, GMNN, AA603494, CDKN3, ARHGEF26, HNRNPUL2, AK025037, CRYZ, FZD7, ZFYVE21, DDX10, AURKA, STMN3, NTAN1, HCFC1R1, FLI1,
GFRA1, TMF1, ZAN, CCR2, TMEM64, TFF3, AA053967, AI538880, MALSU1, NCS1, EIF2D, ZFAT, UGT1A3, MDH1, MICOS10, AI768374, SNRPG, ZNF589, C1QBP, SLC2A8, SYNJ2BP, SGMS2, NDE1, DDIAS, KIF18B,
BCL2L10, NCAPG, ELP3, OXSM, SUGT1, CCHCR1, IARS2, UCK2, ZNF84, TMEM107, PPP2R5C, KRR1, TIMM8B, VMO1, AI161380, ZNF331, RARA, ZCWPW2, SLFN13, AK000165, MRPL16, RPL3, EXOSC2, LOC100288781, 242787_AT,
BC037944, GM2A, AW130612, MMD, ENOPH1, GCSHP5, PCNX4, WDR4, ATAD2, PTBP1, SNX3, MAP2K7, FBXW2, 242742_AT, AK096861, VTI1B, EEF1AKMT2, AZIN1, PSIP1, BF509826, NAGA, DYRK3, MT2A, TTL, TMEM204,
PTTG1, PHF19, UBE2T, TSEN15, RMDN1, TMEM14B, MRPL15, FBXO45, DYNLT2, TRIP13, CDK4, ATP12A, ITGB3BP, ATAD1, PRC1, KIAA1549, FAM209B, ENSA, MRPS6, CEP57, AI343473, RBM25, PYY2, AI597838, SF3A3,
229757_AT, EMX1, ZFAND5, CDK1, PRKCB, FRMD6, AK025893, DEGS1, NLN
